Organism: Mus musculus
Source: PTMsigDB
Category: sites that change under a treatment, curated by PhosphoSitePlus

Proteins with sites that go up (3):
- Mapk3 (mitogen-activated protein kinase 3): T203 up; Y205 up; PMID 10969078, 18255094, 12019309, 25260751
- Mapk1 (mitogen-activated protein kinase 1): T183 up; Y185 up; PMID 10969078, 18255094, 12019309, 25260751
- Smad2 (SMAD family member 2): S465 up; S467 up; PMID 10969078, 18255094, 12672795, 21383698

Signature: TGF BETA
